Gene list: clebopride-1292
Species: Homo sapiens
Database: Harmonizome dataset CMAP Signatures of Differentially Expressed Genes for Small Molecules
Set type: small molecule perturbation
Association: gene-small molecule associations by differential expression of gene following small molecule perturbation
Measurement: gene expression by microarray

Increased expression (98):
- CR1 (complement C3b/C4b receptor 1 (Knops blood group))
- DNAJC4 (DnaJ heat shock protein family (Hsp40) member C4)
- SPN (sialophorin)
- ABTB2 (ankyrin repeat and BTB domain containing 2)
- VAMP2 (vesicle associated membrane protein 2)
- NFKBIB (NFKB inhibitor beta)
- POLL (DNA polymerase lambda)
- TTC38 (tetratricopeptide repeat domain 38)
- DACH1 (dachshund family transcription factor 1)
- LRP6 (LDL receptor related protein 6)
- PMFBP1 (polyamine modulated factor 1 binding protein 1)
- PPIL2 (peptidylprolyl isomerase like 2)
- IZUMO4 (IZUMO family member 4)
- ABCC6 (ATP binding cassette subfamily C member 6)
- FOXD1 (forkhead box D1)
- CDK6 (cyclin dependent kinase 6)
- WT1-AS (WT1 antisense RNA)
- ABCA7 (ATP binding cassette subfamily A member 7)
- SETD1A (SET domain containing 1A, histone lysine methyltransferase)
- ETV4 (ETS variant transcription factor 4)
- EPS8L1 (EPS8 signaling adaptor L1)
- DTNB (dystrobrevin beta)
- LTBP2 (latent transforming growth factor beta binding protein 2)
- CENPB (centromere protein B)
- CFAP410 (cilia and flagella associated protein 410)
- SERPINI2 (serpin family I member 2)
- SURF2 (surfeit 2)
- TTC23 (tetratricopeptide repeat domain 23)
- CAPN10 (calpain 10)
- MACF1 (microtubule actin crosslinking factor 1)
- PBXIP1 (PBX homeobox interacting protein 1)
- ATP11A (ATPase phospholipid transporting 11A)
- SKIL (SKI like proto-oncogene)
- KYAT1 (kynurenine aminotransferase 1)
- PRKACG (protein kinase cAMP-activated catalytic subunit gamma)
- IDS (iduronate 2-sulfatase)
- PEX26 (peroxisomal biogenesis factor 26)
- ARHGEF10 (Rho guanine nucleotide exchange factor 10)
- NUP160 (nucleoporin 160)
- DIAPH1 (diaphanous related formin 1)
- INO80B (INO80 complex subunit B)
- RAB11FIP5 (RAB11 family interacting protein 5)
- SLC9D1 (solute carrier family 9 member D1)
- TRAF3 (TNF receptor associated factor 3)
- NRP1 (neuropilin 1)
- RPS6KB2 (ribosomal protein S6 kinase B2)
- MTMR3 (myotubularin related protein 3)
- FST (follistatin)
- LARS2 (leucyl-tRNA synthetase 2, mitochondrial)
- LRRC41 (leucine rich repeat containing 41)
- KCNA3 (potassium voltage-gated channel subfamily A member 3)
- CDK16 (cyclin dependent kinase 16)
- FBXL6 (F-box and leucine rich repeat protein 6)
- WHRN (whirlin)
- RGS10 (regulator of G protein signaling 10)
- ZNF589 (zinc finger protein 589)
- TAP2 (transporter 2, ATP binding cassette subfamily B member)
- NPR2 (natriuretic peptide receptor 2)
- H2AX (H2A.X variant histone)
- PCSK7 (proprotein convertase subtilisin/kexin type 7)
- TRIM3 (tripartite motif containing 3)
- DGCR11 (DiGeorge syndrome critical region gene 11)
- SIPA1L3 (signal induced proliferation associated 1 like 3)
- ACAP1 (ArfGAP with coiled-coil, ankyrin repeat and PH domains 1)
- LYPLA2 (lysophospholipase 2)
- WDR33 (WD repeat domain 33)
- GFOD2 (Gfo/Idh/MocA-like oxidoreductase domain containing 2)
- MTARC2 (mitochondrial amidoxime reducing component 2)
- ERMAP (erythroblast membrane associated protein (Scianna blood group))
- HIPK2 (homeodomain interacting protein kinase 2)
- ATP13A2 (ATPase cation transporting 13A2)
- URGCP (upregulator of cell proliferation)
- RANGAP1 (Ran GTPase activating protein 1)
- MAPK1IP1L (mitogen-activated protein kinase 1 interacting protein 1 like)
- PATZ1 (POZ/BTB and AT hook containing zinc finger 1)
- IGLL3P (immunoglobulin lambda like polypeptide 3, pseudogene)
- ABHD14A (abhydrolase domain containing 14A)
- MTRF1L (mitochondrial translation release factor 1 like)
- ZNF783 (zinc finger protein 783)
- RNF126P1 (ring finger protein 126 pseudogene 1)
- HRAS (HRas proto-oncogene, GTPase)
- RAB23 (RAB23, member RAS oncogene family)
- ALDH2 (aldehyde dehydrogenase 2 family member)
- CDC42BPA (CDC42 binding protein kinase alpha)
- PHC1 (polyhomeotic homolog 1)
- ASPSCR1 (ASPSCR1 tether for SLC2A4, UBX domain containing)
- B4GALT4 (beta-1,4-galactosyltransferase 4)
- TCF7L2 (transcription factor 7 like 2)
- CCT6B (chaperonin containing TCP1 subunit 6B)
- GFUS (GDP-L-fucose synthase)
- CSE1L (chromosome segregation 1 like)
- ALOX12 (arachidonate 12-lipoxygenase, 12S type)
- TAF1 (TATA-box binding protein associated factor 1)
- PAFAH2 (platelet activating factor acetylhydrolase 2)
- PEX11A (peroxisomal biogenesis factor 11 alpha)
- LIG3 (DNA ligase 3)
- CSNK1E (casein kinase 1 epsilon)
- CACNB1 (calcium voltage-gated channel auxiliary subunit beta 1)

Decreased expression (99):
BPGM, EOGT, GPHN, TRIM26, PRMT7, DYM, SCAI, HAUS6, DOCK4, GUSBP3, TOLLIP, LDAF1, FAM222B, RAD54L2, SIRT2, TLR1, DUSP2, FHL3, IL24, NTSR1, TRIM68, IP6K1, MINDY3, PRDM13, CCDC91,
POLR1B, ARID5A, SLC9A1, MLYCD, EGR2, TLR4, DEPDC1, RAB8B, LMAN1, AGBL5, CBR1, MGMT, APH1B, SUPT3H, DYNC2H1, EEF1A2, POMZP3, ARHGAP12, RHBDF2, SENP2, NR2C2, ZC3H12A, SLC25A28, GRAMD1B, PHACTR4,
SPATS2, CDK3, SMARCB1, DENND4C, TNFSF14, H4C11, SLC17A5, ODF2, MFSD11, ASTE1, HINFP, GCNT1, VNN2, ZNF432, MRM1, GPKOW, KMT5A, IMPDH1, GPRC5C, CEP170B, RNF144A, AGO4, ZBTB10, RNF121, SNORA21,
BLVRB, TPRA1, ERAP2, GDE1, COLGALT2, YJU2, HCFC2, STAM, ZNF250, TIMM50, TMEM230, PPFIA4, MXD3, SCYL2, SKA1, FURIN, TLCD3A, FLCN, NOL12, ENAH, DOLPP1, SMG1, MYBL1, BBS10
